Organism: Homo sapiens
Source: Harmonizome dataset Tahoe Therapeutics Tahoe 100M Perturbation Atlas
Set type: drug perturbation
Association: gene-drug perturbation associations by differential expression of gene following drug perturbation
Measurement: gene expression by RNA-seq

Increased expression (100):
- NEBL (nebulette)
- SLIT2 (slit guidance ligand 2)
- HSP90AB1 (heat shock protein 90 alpha family class B member 1)
- CTNNA2 (catenin alpha 2)
- ZNF608 (zinc finger protein 608)
- NR4A3 (nuclear receptor subfamily 4 group A member 3)
- PABPC1 (poly(A) binding protein cytoplasmic 1)
- NPM1 (nucleophosmin 1)
- GAPDH (glyceraldehyde-3-phosphate dehydrogenase)
- HSP90B1 (heat shock protein 90 beta family member 1)
- AGAP1 (ArfGAP with GTPase domain, ankyrin repeat and PH domain 1)
- PRKDC (protein kinase, DNA-activated, catalytic subunit)
- MLLT10 (MLLT10 histone lysine methyltransferase DOT1L cofactor)
- ENO1 (enolase 1)
- EEF2 (eukaryotic translation elongation factor 2)
- ARHGAP32 (Rho GTPase activating protein 32)
- UBR5 (ubiquitin protein ligase E3 component n-recognin 5)
- TRIO (trio Rho guanine nucleotide exchange factor)
- HSP90AA1 (heat shock protein 90 alpha family class A member 1)
- GBE1 (1,4-alpha-glucan branching enzyme 1)
- RCC1 (regulator of chromosome condensation 1)
- SNX14 (sorting nexin 14)
- EIF4G3 (eukaryotic translation initiation factor 4 gamma 3)
- UBAP2 (ubiquitin associated protein 2)
- EEF1A1 (eukaryotic translation elongation factor 1 alpha 1)
- PITPNC1 (phosphatidylinositol transfer protein cytoplasmic 1)
- WLS (Wnt ligand secretion mediator)
- BACH2 (BACH transcriptional regulator 2)
- ERO1A (endoplasmic reticulum oxidoreductase 1 alpha)
- DENND1A (DENN domain containing 1A)
- VMP1 (vacuole membrane protein 1)
- ZNF638 (zinc finger protein 638)
- AEBP2 (AE binding protein 2)
- USP9X (ubiquitin specific peptidase 9 X-linked)
- TAF15 (TATA-box binding protein associated factor 15)
- USP34 (ubiquitin specific peptidase 34)
- NBEAL1 (neurobeachin like 1)
- TBC1D5 (TBC1 domain family member 5)
- JMJD1C (jumonji domain containing 1C)
- RERE (arginine-glutamic acid dipeptide repeats)
- ASPH (aspartate beta-hydroxylase)
- TEAD1 (TEA domain transcription factor 1)
- CUX1 (cut like homeobox 1)
- INTS6 (integrator complex subunit 6)
- PUM1 (pumilio RNA binding family member 1)
- DSCAM (DS cell adhesion molecule)
- STAG2 (STAG2 cohesin complex component)
- SET (SET nuclear proto-oncogene)
- SMG1 (SMG1 nonsense mediated mRNA decay associated PI3K related kinase)
- APLP2 (amyloid beta precursor like protein 2)
- SRSF11 (serine and arginine rich splicing factor 11)
- FAM193A (family with sequence similarity 193 member A)
- LARP1B (La ribonucleoprotein 1B)
- AGO3 (argonaute RISC catalytic component 3)
- VCL (vinculin)
- ARIH1 (ariadne RBR E3 ubiquitin protein ligase 1)
- PSPC1 (paraspeckle component 1)
- DNAJC5 (DnaJ heat shock protein family (Hsp40) member C5)
- RPS12 (ribosomal protein S12)
- MACF1 (microtubule actin crosslinking factor 1)
- TBL1XR1 (TBL1X/Y related 1)
- PCM1 (pericentriolar material 1)
- PCBP2 (poly(rC) binding protein 2)
- HNRNPC (heterogeneous nuclear ribonucleoprotein C)
- SIK2 (salt inducible kinase 2)
- KAT6B (lysine acetyltransferase 6B)
- TTC17 (tetratricopeptide repeat domain 17)
- CTNNA1 (catenin alpha 1)
- DMXL1 (Dmx like 1)
- SYNE2 (spectrin repeat containing nuclear envelope protein 2)
- YWHAZ (tyrosine 3-monooxygenase/tryptophan 5-monooxygenase activation protein zeta)
- SMARCC1 (SWI/SNF related BAF chromatin remodeling complex subunit C1)
- SCFD1 (sec1 family domain containing 1)
- MSH4 (mutS homolog 4)
- RALGAPA1 (Ral GTPase activating protein catalytic subunit alpha 1)
- ZCCHC7 (zinc finger CCHC-type containing 7)
- SFPQ (splicing factor proline and glutamine rich)
- ARID4B (AT-rich interaction domain 4B)
- IMMP2L (inner mitochondrial membrane peptidase subunit 2)
- SPAG9 (sperm associated antigen 9)
- RPLP0 (ribosomal protein lateral stalk subunit P0)
- KDM2A (lysine demethylase 2A)
- NAP1L1 (nucleosome assembly protein 1 like 1)
- HNRNPA1 (heterogeneous nuclear ribonucleoprotein A1)
- NR6A1 (nuclear receptor subfamily 6 group A member 1)
- RPS4X (ribosomal protein S4 X-linked)
- EPC2 (enhancer of polycomb 2)
- TBC1D22A (TBC1 domain family member 22A)
- ATM (ATM serine/threonine kinase)
- JUN (Jun proto-oncogene, AP-1 transcription factor subunit)
- PRKAR1B (protein kinase cAMP-dependent type I regulatory subunit beta)
- PDE7A (phosphodiesterase 7A)
- AFG2A (AAA ATPase AFG2A)
- IGF2BP3 (insulin like growth factor 2 mRNA binding protein 3)
- GOLGB1 (golgin B1)
- ANKRD17 (ankyrin repeat domain 17)
- MTHFD1L (methylenetetrahydrofolate dehydrogenase (NADP+ dependent) 1 like)
- ZNF609 (zinc finger protein 609)
- SIK3 (SIK family kinase 3)
- UBE3C (ubiquitin protein ligase E3C)

Decreased expression (100):
RAD51B SEMA3D ERBB4 STAT1 SHROOM3 IFI6 APBB2 NR5A2 TMSB10 NPAS3 ZFP36L1 EGR1 CADM2 MAP3K14 GRID2 DDX5 RIGI NR2F1 ADGRG6 PNISR SCD H1-0 RAP1B SLF1 WDR45B
ALDH7A1 TMEM41B SOX2 MYL12B RTN4 FAM162A ZFAND3 EIF2AK2 MAP1B TPI1 SOX4 HMGB1 EIF5B MYL12A GNAS UBE2E2 MIMS1 PTMA MAGEA4 GJA1 ZFP64 B4GALT5 MARCHF6 ZNFX1 TAF1D
TM9SF3 SOX5 NFE2L2 CBX3 ADAM17 PGAP1 ADAR GARS1 RPL35A ROCK1 KIAA1958 PRRC2B ZEB1 MIPOL1 PPP3R1 NOP58 TUBB4B RLF RPL11 NUCKS1 H3-3B DNAH14 BTAF1 RRBP1 YBX1
CAVIN1 RPS21 TUBB PDK3 ATP5F1E PARP14 STAT3 CEP95 DHX15 AP3B1 RHEB NOC3L PSMA7 MAP3K2 RPL38 KHDRBS1 RAN FTL ITFG1 SEPTIN10 PPP2R5E ATRN TJP1 HELZ2 CELF2

Gene list: ULK-101_C-33 A
ULK-101 perturbation in C-33 A cell line (Tahoe Therapeutics)
